Gene list: Baf Yields Intra-Complex Lethalities GSE108388 6
Species: Homo sapiens
Database: Enrichr library RNAseq Automatic GEO Signatures Human
Study: GSE108388
Set type: genes differentially expressed between conditions of a GEO RNA-seq study

Up-regulated or higher (250):
AC007325.2, AC060834.2, ACBD7, ADAM12, ADGRB3, ADGRL3, AIF1L, ALDH1L1, ANGPTL2, ANK1, ANK2, APBA1, APOBEC3B, APOBEC3G, APOE, ARHGAP6, ASPHD1, B3GAT1, BCHE, BEX3, BRINP3, C8orf88, CACNA2D2, CACNA2D3, CALCR,
CALHM2, CAPN5, CCKBR, CCNA1, CD200, CD24, CDH3, CDK18, CDR1, CELSR3, CHI3L2, CHMP4C, CHST15, CLDN1, CNR1, CNRIP1, CNTFR, COCH, COL11A1, COL24A1, COL25A1, COL9A3, CPAMD8, CPXM1, CRABP1,
CRABP2, CRACR2B, CREB3L1, CRIPTO, CRLF1, CSPG4, CTD-2311M21.2, CTSF, CTSV, CX3CL1, CXXC5, CYP26A1, DENND2A, DMKN, DNAJC22, DPYSL3, EFNB3, EGLN3, EHD2, ELFN1, ENTREP1, ESR1, FAM43B, FBXO17, FBXO7,
FLT1, FNDC10, FOXP2, FTL, FUCA2, FUT9, FZD10, GAB2, GABRA5, GATA5, GCNT1, GIPC3, GJA3, GLP1R, GNAO1, GNG11, GOLIM4, GPC4, GPR176, GPR19, GPX3, GRAMD1B, GRIP2, HLA-DPB1, HOXB9,
HOXC11, HOXD13, HPGD, HRK, HTRA3, IFITM1, IGDCC3, IL6R, IPCEF1, JAKMIP3, KIF17, KLF7, KLHDC8A, KLHL14, L1CAM, LAMA2, LAMB1, LAMC3, LASP1, LGALS1, LHFPL6, LHX9, LIN28A, LIPH, LOX,
LOXL2, LRATD2, LRRC31, LRRN3, MAGED2, MAOA, MAP2, MAPT, MFAP3L, MGARP, MGAT4C, MMP15, MMP25, MPP2, MSL3B, MYO3B, MYOF, MYOM1, MYORG, MYRF, NACAD, NCR3LG1, NECTIN2, NELL2, NES,
NEXN, NFASC, NFKB2, NGEF, NKX2-1, NOTCH3, NPNT, NRXN2, NTN1, NTN4, NUP210, OLFM1, OLFM3, OLFML3, ORAI2, PAM, PCDH1, PCDH11X, PCDH7, PCSK9, PDCL3P4, PDE10A, PDE4B, PDE5A, PHLDA1,
PIM1, PINK1, PJA1, PLA2G3, PLAT, PLPP1, PLXND1, POSTN, PROCR, PRPH, PRTG, PTPN21, PTPRU, QPCT, QPRT, RAP1GAP2, RBM20, REEP1, REEP6, RET, RETREG1, RIMS4, ROBO2, ROR2, RP11-457K10.2,
RPS6KA2, RRBP1, RUFY3, S100A6, S1PR3, SDC2, SEMA6D, SH2D4A, SH3KBP1, SHISA2, SHROOM3, SLC1A6, SLC25A13, SLC2A3, SLCO5A1, SLITRK3, SNCAIP, SNCG, SOX3, SPARC, SPSB4, ST6GAL1, STAC, STUM, SULF1,
SYT6, TAFA4, TAFA5, TAGLN2, TAL1, TCEAL9, THRB, THSD7B, TMEM178A, TMEM47, TMSB4X, TMT1A, TPD52L1, TRABD2A, TSPAN18, TUBA1A, TUBB3, VIT, VSNL1, ZIC3, ZNF214, ZNF256, ZNF518B, ZNF544, ZNF622

Down-regulated or lower (250):
ACTL8, STEAP2, GTF3A, TFPI2, MALRD1, WIPF3, EYA4, MARK2, NFIB, NAV1, STXBP2, CTNND1, STEAP3, NUAK2, ANAPC11, TRAPPC3, IFIH1, CADM1, PPP2R2B, MBD2, MME, A4GALT, NIPAL4, MTMR11, STAG1,
RAB36, POF1B, BNC2, CEP78, SACK1G, KLLN, MAN1A1, P2RY1, NREP, LOXL1, PLAG1, IAH1, RORA, CNTNAP2, PTPRJ, TCEAL8, ARHGAP36, FHIT, UNC79, GPRIN1, PYCARD, MAF, TRIM25, GLB1L3, CRYZ,
CYP1B1, EFS, PTENP1, MACROH2A2, GATM, WNT3, ZNF28, ALDH1A2, CPS1, CROT, BMP7, PLAAT5, AC009950.1, ATP2C1, LAYN, CCND2, RP11-141O19.1, AK4, CENPVL1, GRID1, TMEM106C, CYYR1, QTMAN, ZNF704, KIAA1549L,
TRPM3, CKMT1A, HOOK1, FAM111A, SLIT3, COL19A1, FOXF1, NMNAT2, C13orf42, DUSP23, ZNF440, KCTD12, SOCS2, CSRP1, ADAMTS12, FRMD4A, DDIT4L, PCDHAC2, WWTR1, ZNF605, MYBPC1, BCL11B, NIPAL2, GLYATL2, ZNF548,
MMP1, SAMD11, LGALS8, ARHGAP44, TRO, NIT2, ARHGEF34P, GREB1L, KIFAP3, MLF1, GMEB1, GRIK2, PRRX1, STAT6, EPHX2, LXN, NAP1L2, DOCK3, SDK1, REEP2, OAS2, HAPLN4, AKAP1, MFF, UGT3A2,
SYK, ALDH7A1, FBXO45, GALNT5, HOXC10, PGR, PTPN3, WSCD1, ZNF25, LEF1, BST2, OAS3, NFIX, KIF5A, RNFT2, CAPN6, GUCY1A1, GTF2IRD2B, MICAL2, GRIA2, PAFAH1B3, IRX6, CD44, SLC5A3, BTBD3,
GADD45G, LRRC27, HSDL2, NALF2, ZNF841, TNFRSF21, PLXNC1, TANC2, IL12RB2, CRYAB, SP110, ALCAM, PDPN, FOLH1, CHST6, ACTG2, CYB5D1, ARHGEF5, TRMT9B, KCNE3, NKX6-1, PGM5, VCAN, GREM2, PAPSS2,
ZNF711, ZSCAN18, SH3GL3, PTEN, ATP8A2, ARNT2, TMEM132E, COL5A2, ZIC5, ZP3, CCNE2, FMN2, DMRTA2, FASTKD2, PITX2, TUBA4A, HMGA1, NEXMIF, PRR5L, STX18, PEX5, FLI1, RTL8B, SLC39A8, PLXDC2,
CHD3, DDR2, DLC1, CALD1, ZNF329, LHX1, PXDN, BNC1, H2AJ, TMEM35A, MR1, BRI3BP, PRICKLE1, OSR1, ESCO2, ZNF649, DIO2, IGSF1, SLC7A3, PRSS35, RAB32, PHF10, MCRIP1, IFI16, CDADC1,
PTPRE, ATL1, SATB1, NAA38, CADPS, SLC66A2, USP40, NRP1, KIAA0040, HCLS1, PPP2R2C, LAMA3, COL9A1, CXCL16, ATAD1, ADPRH, DAZAP2, SNX19, SPRYD3, HSBP1L1, ZYG11A, TENM1, PCDHB5, NOS2, PAX2
